PANK2
Homo sapiens, Harmonizome dataset LINCS L1000 CMAP CRISPR Knockout Consensus Signatures

pantothenate kinase 2. This gene encodes a protein belonging to the pantothenate kinase family and is the only member of that family to be expressed in mitochondria. Pantothenate kinase is a key regulatory enzyme in the biosynthesis of coenzyme A (CoA) in bacteria and mammalian cells. It catalyzes the first committed step in the universal biosynthetic pathway leading to CoA and is itself subject to regulation through feedback inhibition by acyl CoA species. Mutations in this gene are associated with HARP syndrome and pantothenate kinase-associated neurodegeneration (PKAN), formerly Hallervorden-Spatz syndrome. Alternative splicing, involving the use of alternate first exons, results in multiple transcripts encoding different isoforms. [provided by RefSeq, Jul 2008] (NCBI Entrez Gene Database, 80025)

Link: https://ncbi.nlm.nih.gov/gene/80025
Set type: gene perturbation
Association: gene-gene associations by differential expression of gene A following perturbation of gene B
Measurement: gene expression by L1000 assay

Increased expression (250):
MAP7 NTS ANXA6 NUSAP1 DEGS1 RPIA RAI14 FBXO21 AKR7A2 LIG1 PBX1 SRSF6 SRC MAP3K5 E2F2 GAS1 LMNB1 MAN1C1 SLC3A1 SDC1 RAD23B GPM6A PTP4A2 NR2F1 VNN1
CDC42 DNMT3B NELL2 CAMK2N1 ZBTB18 EFHD2 VOPP1 CPS1 TBC1D4 CTBP2 HOXC6 NVL BPHL RRM2 PDGFRA MACROD1 CRTC3 GTPBP8 BRCA1 EEF1A2 LDLRAP1 UBE2G2 MGAM SIGIRR LIMCH1
SLC35F2 PEBP1 CLC LCN2 FOXM1 TOX3 NLRP2 TNIK IGFBP2 FTO CHST1 H2AZ2 CCNB1 IQCE PDLIM3 DDAH1 TAF15 NPR3 SLC2A4RG RNF144A TULP4 PRG2 IGSF3 ANP32E JUND
AKR7A3 BCLAF1 COPS7A TYRP1 AUTS2 FGFR3 NCAPD2 VCAM1 TRMT5 NID2 BIRC5 EIF4B FOLH1B NDN TPM2 CAB39 HNRNPD SEPTIN9 HMGN2 NQO2 CENPF CCP110 TTC38 RTN2 CIRBP
TMC5 XIC GNA11 PRKCA TRIP13 CSF2RB AEBP1 WNT5A FABP7 GREM1 FKBP10 PRPS1 WFDC1 APBA2 PKIG DHFR MTARC2 TPX2 CST7 ASB13 ARHGAP22 RNF167 MACF1 GSDME CXCL9
GUCY2C CBX3 PLK1 PAX6 PMP22 SMAD3 FUS ZMYM2 GATAD2A HOXC10 PSIP1 TTC3 DIPK1A APLP1 CEACAM6 PPM1H CBX7 GZMK NDRG3 RCAN1 CLIP2 GAMT HNRNPH3 CSGALNACT1 P3H4
MLF1 YKT6 CLSTN1 PTPRCAP POMZP3 SLC6A8 HMGB2 SREBF1 DCPS PUF60 CXCL5 TARDBP NEK2 MYBL1 EFHD1 ABHD10 TAPBP SLC44A4 SETD6 KIFC1 LANCL1 CD3E LPCAT1 PCCB ENOPH1
KLHL9 PPP3CB SPCS3 HLA-DQA1 LPGAT1 TNFRSF17 LEFTY1 FERMT2 ADARB1 DGKZ AP2A2 ARPC4 PRRC2B XYLT1 TRIB3 CNOT9 CCNB2 BUB3 ATF5 DVL3 SORL1 TSEN2 DOCK10 ITK HEY1
NBL1 MAP4K4 TOMM20 SRRM1 DEAF1 IKBKE CTSW FKBP9 PRKACB ADD3 MYL1 PMM2 LOXL2 TRAF3 HLTF ZNF266 TSPAN4 CTBP1 TNFAIP3 PITPNC1 PDE4D CERK CMPK1 PRUNE2 FAM131A
NR2F6 RTN3 SRM SUN2 VPS51 HNRNPL ALDH5A1 NACC2 SPAG6 CYBA NUDCD3 SNCAIP ATP9A PHKA1 CAPZB SPOCK1 SMARCA2 ERP29 KDM1A NKX2-2 LRP2 PWWP3A SMC1A SSRP1 EEF2

Decreased expression (249):
IFI27, HSPA1A, EMP1, CXCL14, ADIRF, FABP4, IFIT3, DKK1, NT5E, PPIC, H2BC5, CGRRF1, ISG20, HSPA2, FXYD3, TPD52L1, EIF1AY, FZD6, GADD45A, CLIC5, TRIM22, USP6NL, POLR2D, EGR3, CA2,
C3, DYNLL1, SPRY1, SYBU, TGFBR2, SLC30A1, LCP1, PMAIP1, TENT5A, KLF5, DHRS2, TXNDC9, POSTN, A2M, EGR2, GULP1, RGCC, MFAP5, IFI44L, MX1, IFIT1, AKR1C2, ADH1B, NPY1R, IL1R2,
H2AC6, PERP, MECOM, FMOD, CD200, RPS6KA3, SERPINB2, ABHD3, HPGD, IL1RN, EGR1, TPBG, MT1G, ISG15, ATP6V1C1, HSPA6, GEM, CLDND1, KRT15, MARCHF5, FOXO1, TIMM9, SLPI, KDM5D, DNAJB9,
FKBP1B, IFIT2, TM4SF1, OASL, SERPINA5, AQP1, CEACAM1, PSMD10, ATF3, LGALS3BP, GLRX3, PODXL, CAV1, SDC2, CHI3L1, TFPI, ABCA8, LPAR6, PLA2G2A, MAN1A1, MBNL2, TAC1, ALDH1A1, PLBD1, CFI,
TGIF1, CPM, MPZL2, AKR1C3, MT1E, KIN, RNFT1, FN1, ESR1, TIPARP, SCEL, PKP2, EMCN, OAS2, CLEC2B, MRPL13, KRT13, MXRA5, PLCB1, HSPB1, TACSTD2, PHACTR2, FUT8, DAAM1, SLC19A2,
SORBS1, PLPP3, IFI44, CD34, SV2C, PRSS23, AKR1C1, OLFML3, LUM, IFIH1, ITGA6, PCP4, TNFSF10, GTF2B, MAN2A1, TMEM176B, ELL2, TMEM260, CRABP2, FGG, PRNP, ORM1, SAR1B, DCPH1, IGF1,
RSAD2, LRRC17, ECM1, CXCL11, LEPROT, COL15A1, SH3GLB1, H2BC12, CD55, IGFBP6, SLC38A6, TSPAN13, HMOX1, RAB8B, GLRX, MT1H, PDLIM4, MAFF, BTG3, ABCB1, MDM2, MARCHF7, COX7A2, NEFM, PLIN2,
HSPB8, DNAJA3, RBM7, GPC3, HTR2B, FRS2, GSN, MOB4, RIT1, SLC26A2, LRRFIP1, NRBF2, EPS8, ANXA2P2, FABP5, GAB2, ID3, ANKRD10, TSPAN7, MED21, CFB, RAMP1, KRT5, GCH1, SGPP1,
RPL26L1, TGM2, GLUL, MEN1, RGS4, NPTN, TP53I3, XAF1, PLIN1, ID1, CYP1B1, ADIPOQ, HBP1, LMO2, MS4A4A, H2BC9, DSP, EXOC5, PLEKHM1, WFDC2, PDCD10, SST, SMAD4, CITED2, TWIST1,
CHMP5, SERPINA1, VSNL1, KANK1, TREM2, TIMP3, MS4A6A, MOSPD1, SLC2A1, CAPN6, MIR22HG, NDUFV2, SEC62, TASOR2, KRT17, AHR, EDNRB, CALCRL, KRT14, OSER1, COMMD10, EMC3, DUSP2, LAMA2
